Organism: Homo sapiens
Source: Harmonizome dataset Tahoe Therapeutics Tahoe 100M Perturbation Atlas
Set type: drug perturbation
Association: gene-drug perturbation associations by differential expression of gene following drug perturbation
Measurement: gene expression by RNA-seq

Increased expression (100):
- AKAP12 (A-kinase anchoring protein 12)
- FN1 (fibronectin 1)
- NAMPT (nicotinamide phosphoribosyltransferase)
- SERPINE1 (serpin family E member 1)
- FTH1 (ferritin heavy chain 1)
- FAM13A (family with sequence similarity 13 member A)
- RICTOR (RPTOR independent companion of MTOR complex 2)
- PTPN12 (protein tyrosine phosphatase non-receptor type 12)
- TMSB10 (thymosin beta 10)
- LRRFIP1 (LRR binding FLII interacting protein 1)
- ZEB2 (zinc finger E-box binding homeobox 2)
- KDM2A (lysine demethylase 2A)
- MAP1B (microtubule associated protein 1B)
- CD55 (CD55 molecule (Cromer blood group))
- NDRG1 (N-myc downstream regulated 1)
- SERPINE2 (serpin family E member 2)
- ELL2 (elongation factor for RNA polymerase II 2)
- TIMP1 (TIMP metallopeptidase inhibitor 1)
- GOLGA4 (golgin A4)
- ANXA2 (annexin A2)
- S100A6 (S100 calcium binding protein A6)
- ABCA1 (ATP binding cassette subfamily A member 1)
- TANC2 (tetratricopeptide repeat, ankyrin repeat and coiled-coil containing 2)
- GAPDH (glyceraldehyde-3-phosphate dehydrogenase)
- ERO1A (endoplasmic reticulum oxidoreductase 1 alpha)
- RIOK3 (RIO kinase 3)
- ARHGAP5 (Rho GTPase activating protein 5)
- ATP13A3 (ATPase 13A3)
- ESYT2 (extended synaptotagmin 2)
- RPS6KA3 (ribosomal protein S6 kinase A3)
- RBPJ (recombination signal binding protein for immunoglobulin kappa J region)
- VEGFA (vascular endothelial growth factor A)
- ZMYND8 (zinc finger MYND-type containing 8)
- UBA6 (ubiquitin like modifier activating enzyme 6)
- RAB27B (RAB27B, member RAS oncogene family)
- GRB10 (growth factor receptor bound protein 10)
- MEF2A (myocyte enhancer factor 2A)
- EGR1 (early growth response 1)
- SPRED2 (sprouty related EVH1 domain containing 2)
- RAB1A (RAB1A, member RAS oncogene family)
- CYP1B1 (cytochrome P450 family 1 subfamily B member 1)
- VIM (vimentin)
- TMSB4X (thymosin beta 4 X-linked)
- USP3 (ubiquitin specific peptidase 3)
- NPC1 (NPC intracellular cholesterol transporter 1)
- SNX9 (sorting nexin 9)
- SETD5 (SET domain containing 5)
- TFPI2 (tissue factor pathway inhibitor 2)
- DDIT3 (DNA damage inducible transcript 3)
- FTL (ferritin light chain)
- IQGAP1 (IQ motif containing GTPase activating protein 1)
- ZFP36L1 (ZFP36 like 1 zinc finger CCCH-type)
- SIK3 (SIK family kinase 3)
- KMT2C (lysine methyltransferase 2C)
- CD44 (CD44 molecule (IN blood group))
- SMURF1 (SMAD specific E3 ubiquitin protein ligase 1)
- ITPR1 (inositol 1,4,5-trisphosphate receptor type 1)
- SYAP1 (synapse associated protein 1)
- HIPK2 (homeodomain interacting protein kinase 2)
- RBM39 (RNA binding motif protein 39)
- BHLHE40 (basic helix-loop-helix family member e40)
- RUNX2 (RUNX family transcription factor 2)
- ANKRD28 (ankyrin repeat domain 28)
- KDM3A (lysine demethylase 3A)
- OSMR (oncostatin M receptor)
- ZNF292 (zinc finger protein 292)
- HELZ (helicase with zinc finger)
- HMGA2 (high mobility group AT-hook 2)
- NPEPPS (aminopeptidase puromycin sensitive)
- STC1 (stanniocalcin 1)
- NR3C1 (nuclear receptor subfamily 3 group C member 1)
- ANKRD11 (ankyrin repeat domain 11)
- PRSS23 (serine protease 23)
- CD109 (CD109 molecule)
- SBF2 (SET binding factor 2)
- TPT1 (tumor protein, translationally-controlled 1)
- H1-0 (H1.0 linker histone)
- KPNB1 (karyopherin subunit beta 1)
- ANKRD12 (ankyrin repeat domain 12)
- WAC (WW domain containing adaptor with coiled-coil)
- UBR5 (ubiquitin protein ligase E3 component n-recognin 5)
- ADM (adrenomedullin)
- EIF4G2 (eukaryotic translation initiation factor 4 gamma 2)
- PSD3 (pleckstrin and Sec7 domain containing 3)
- LOC102724023 (glutamine amidotransferase class 1 domain containing 3B)
- RBMS1 (RNA binding motif single stranded interacting protein 1)
- RAP1B (RAP1B, member of RAS oncogene family)
- GPC6 (glypican 6)
- PTPRR (protein tyrosine phosphatase receptor type R)
- RB1CC1 (RB1 inducible coiled-coil 1)
- HMGA1 (high mobility group AT-hook 1)
- MMAB (metabolism of cobalamin associated B)
- CLMP (CXADR like cell adhesion molecule)
- JARID2 (jumonji and AT-rich interaction domain containing 2)
- VEZT (vezatin, adherens junctions transmembrane protein)
- JMJD1C (jumonji domain containing 1C)
- TMEM87A (transmembrane protein 87A)
- NRP1 (neuropilin 1)
- RASSF8 (Ras association domain family member 8)
- RTN4 (reticulon 4)

Decreased expression (100):
SDK1, FAM20C, PCBP2, HSPA5, AGAP1, NRG1, UBC, SOD2, HIVEP2, SIPA1L1, CDH13, HSP90B1, MTSS1, INTS6, PDE4D, EFCAB13, HDLBP, EFNA5, MAGI2, EGFR, HSP90AB1, CACNA2D3, PTGS2, AADAC, ABTB2,
ZSWIM6, GALNT18, RPL23, NHS, MAML3, CXCL8, FRMD4A, ZNF638, FBN1, NLK, IFI44L, KYNU, RBMS3, LRMDA, HEATR5A, LDHA, EEF2, GBE1, MYC, SLC4A7, PRH1, NAV2, PARP14, CTBP2, ZC3H12C,
BCAS3, IFI44, ASPH, PLOD2, CPNE1, IGF1R, AEBP2, NCOA7, SPDYA, ZNF804A, ITPR2, RPS27A, BRIP1, DSCAM, R3HDM2, CCSER1, ATG7, PKM, HDAC4, ATM, ARHGAP42, PHF3, CADPS2, SLC5A3, NABP1,
ATF7, BMAL2, LARP1B, AVIL, ASCC3, PTPRB, BAZ1A, SMAD3, NPM1, CTNND1, TRMT11, EZH2, GABRR2, ARL6IP1, RPL4, EIF4G3, PDIA4, TPM1, NCAPG2, CRIM1, AUTS2, APP, SLIT2, SEL1L, FANK1

Set: Rucaparib (phosphate)_NCI-H1792
Rucaparib (phosphate) perturbation in NCI-H1792 cell line (Tahoe Therapeutics)
